Organism: Homo sapiens
Source: Enrichr library LINCS L1000 Chem Pert
Set type: genes differentially expressed after treatment with a drug or compound
Resource: https://clue.io/

Up-regulated or higher (63):
- NPRL3 (NPR3 like, GATOR1 complex subunit)
- PWP1 (PWP1 homolog, endonuclein)
- PAGR1 (PAXIP1 associated glutamate rich protein 1)
- HTR3A (5-hydroxytryptamine receptor 3A)
- COCH (cochlin)
- KCNH6 (potassium voltage-gated channel subfamily H member 6)
- ELF5 (E74 like ETS transcription factor 5)
- TCF12 (transcription factor 12)
- CFP (complement factor properdin)
- SPTAN1 (spectrin alpha, non-erythrocytic 1)
- NR2E3 (nuclear receptor subfamily 2 group E member 3)
- LHCGR (luteinizing hormone/choriogonadotropin receptor)
- HNRNPA3 (heterogeneous nuclear ribonucleoprotein A3)
- EYA2 (EYA transcriptional coactivator and phosphatase 2)
- ARID4B (AT-rich interaction domain 4B)
- CCDC81 (coiled-coil domain containing 81)
- PATJ (PATJ crumbs cell polarity complex component)
- NOTCH2 (notch receptor 2)
- CYP2A7 (cytochrome P450 family 2 subfamily A member 7)
- BBIP1 (BBSome interacting protein 1)
- ALDOB (aldolase, fructose-bisphosphate B)
- OXA1L (OXA1L mitochondrial inner membrane insertase)
- CFAP68 (cilia and flagella associated protein 68)
- PPP2R5D (protein phosphatase 2 regulatory subunit B'delta)
- PTPRF (protein tyrosine phosphatase receptor type F)
- ID4 (inhibitor of DNA binding 4)
- TALDO1 (transaldolase 1)
- ERBIN (erbb2 interacting protein)
- DNAJC6 (DnaJ heat shock protein family (Hsp40) member C6)
- CD7 (CD7 molecule)
- APRT (adenine phosphoribosyltransferase)
- CUL4B (cullin 4B)
- CCND2 (cyclin D2)
- UBR7 (ubiquitin protein ligase E3 component n-recognin 7)
- TOR1AIP1 (torsin 1A interacting protein 1)
- ATP2A3 (ATPase sarcoplasmic/endoplasmic reticulum Ca2+ transporting 3)
- JUN (Jun proto-oncogene, AP-1 transcription factor subunit)
- ATP9A (ATPase phospholipid transporting 9A)
- XK (X-linked Kx blood group antigen, Kell and VPS13A binding protein)
- AFF1 (ALF transcription elongation factor 1)
- CILP (cartilage intermediate layer protein)
- PVALB (parvalbumin)
- POU3F2 (POU class 3 homeobox 2)
- ADAMTS8 (ADAM metallopeptidase with thrombospondin type 1 motif 8)
- ITFG1 (integrin alpha FG-GAP repeat containing 1)
- IGF1R (insulin like growth factor 1 receptor)
- KLHL20 (kelch like family member 20)
- PROM1 (prominin 1)
- LIG3 (DNA ligase 3)
- PVR (PVR cell adhesion molecule)
- ITGB5 (integrin subunit beta 5)
- KIF18B (kinesin family member 18B)
- DOCK6 (dedicator of cytokinesis 6)
- CDC14A (cell division cycle 14A)
- DPT (dermatopontin)
- ANAPC5 (anaphase promoting complex subunit 5)
- IGFBP3 (insulin like growth factor binding protein 3)
- NOS2 (nitric oxide synthase 2)
- CEP104 (centrosomal protein 104)
- CCKBR (cholecystokinin B receptor)
- PTPN22 (protein tyrosine phosphatase non-receptor type 22)
- ME2 (malic enzyme 2)
- CLOCK (clock circadian regulator)

Down-regulated or lower (24):
- ACSBG1 (acyl-CoA synthetase bubblegum family member 1)
- ADRB3 (adrenoceptor beta 3)
- AOX1 (aldehyde oxidase 1)
- ARFGAP1 (ARF GTPase activating protein 1)
- ARL4C (ARF like GTPase 4C)
- ARMH3 (armadillo like helical domain containing 3)
- C6orf62 (chromosome 6 open reading frame 62)
- CEBPD (CCAAT enhancer binding protein delta)
- CEP85 (centrosomal protein 85)
- CRB1 (crumbs cell polarity complex component 1)
- CYP51A1 (cytochrome P450 family 51 subfamily A member 1)
- DAG1 (dystroglycan 1)
- DDR2 (discoidin domain receptor tyrosine kinase 2)
- DPY19L2P2 (DPY19L2 pseudogene 2)
- FPGS (folylpolyglutamate synthase)
- HCG4 (HLA complex group 4)
- IDH2 (isocitrate dehydrogenase (NADP(+)) 2)
- IFT122 (intraflagellar transport 122)
- KNOP1 (lysine rich nucleolar protein 1)
- NIPSNAP1 (nipsnap homolog 1)
- NMT1 (N-myristoyltransferase 1)
- PPP2R3C (protein phosphatase 2 regulatory subunit B''gamma)
- SLC5A6 (solute carrier family 5 member 6)
- STK10 (serine/threonine kinase 10)

Gene set: CPC019 HEPG2 6H-BRD-K63979920-10.0
